Straightforward Extraction High-Quality Glyoxal-Fixed GSE158177 3
Homo sapiens, Enrichr library RNAseq Automatic GEO Signatures Human

Study: GSE158177
Set type: genes differentially expressed between conditions of a GEO RNA-seq study

Up-regulated or higher (250):
A1CF ABHD12B ABO ACSL4 ACSL5 ACY3 ADD3 ADGRE5 AGT AKR1C3 AKR7A3 ALDH1A1 ALDH2 ANKS4B ANXA13 AOC1 APOBEC1 APOL6 AQP1 ARHGEF38 ARL4C ARSL ASB4 AXIN2 B3GALT5
B4GALNT3 BAAT BMP4 BST2 BTNL3 C11orf21 C1orf116 C1RL C2orf72 C4BPA C9orf152 CACNA2D4 CALML3 CAPN5 CARD16 CASP1 CAVIN3 CCNI2 CCR1 CCR6 CD244 CD68 CD82 CDK15 CDX1
CEACAM1 CHST11 CLRN3 CRIPTO CST7 CTSS CTSZ CXCR3 CYP27A1 CYP2C18 CYP4F12 CYP4F3 DAB2 DDC DDX3Y DEPDC7 DLL4 DPEP1 DUSP6 ECM1 EDAR EEF1DP5 EIF1AY EPHB2 EPS8L3
EPSTI1 ERAP2 ERN2 FAM177B FAM3B FERMT1 FGD5 FGF19 FGF9 FUT3 FXYD2 FXYD5 FZD10 GAL3ST1 GAS2 GCNT3 GGT1 GIPC2 GJB1 GJB2 GNG2 GPA33 GPR35 GPX1 GPX2
GRM8 GSTP1 HCN1 HGD HKDC1 HLA-B HMGCS2 HNF1A HOXA10 HOXA9 HOXB4 HSD17B11 INPP5D IRF8 IRS2 ITGA6 KCNE3 KCNK5 KCNQ1 KDM5D KIF21B KLHL3 KREMEN1 KRT6B LCK
LGALS3BP LGALS4 LGALS9 LGR5 LPXN LRP4 LY75 LYZ MDFI MMP14 MPP1 MUC13 MUC20 MUC20P1 MVP MYO1A MYO7B NOS2 NPM2 NPSR1 OSBPL3 OXGR1 PADI1 PAQR8 PCK1
PCSK9 PDX1 PELI2 PGAP4 PHGR1 PIWIL1 PLA2G2A PPARGC1A PPP1R1B PRAP1 PRDM8 PROS1 PROX1 PRR5L PRR9 PRSS12 PRSS2 PRSS3 PSAT1 PSMB8 PYCARD RAC2 RASSF10 RFX8 RIPK3
RNF128 RNF43 RP11-451G4.2 S100A4 SACK1F SDCBP2 SEC16B SELPLG SGK2 SHF SLC17A9 SLC1A4 SLC22A3 SLC26A9 SLC35D3 SLC40A1 SLC44A4 SLC5A1 SLC7A8 SLCO2B1 SMOC2 SNTB1 SORBS1 SORBS2 SP5
SPN SPON2 SPRY2 SSTR1 ST6GALNAC1 STARD4 STEAP1 STEAP2 STYXL2 TCEAL8 TCF21 TCF7 TCN2 TFCP2 TGFBR3 TINAG TINAGL1 TLDC2 TLX1 TM4SF1 TMBIM1 TMC5 TMEM150B TMEM74B TNFRSF10D
TNFRSF14 TNFRSF1B TNFRSF6B TPSAB1 TRIM15 TRIM2 TRPM2 TSPAN32 TSPAN5 TSPAN8 TXLNGY UBXN10 UGT1A1 UGT1A3 UGT2A3 UNC5CL USH1C VIL1 VSNL1 WLS WT1 ZBTB18 ZBTB7C ZNF608 ZNF655

Down-regulated or lower (250):
RAB31, MED12L, AKR1E2, RAMP1, ACSS3, B4GALNT1, PCLO, CLIC3, TMEM64, WASF3, ANTXR1, GUCY1B1, SLC16A9, GPR87, LTBP1, ERBB4, SDK1, GPC6, UBE2E2, PTPN13, CASKIN1, SGCE, PDZD4, SUSD4, NCS1,
PCDHA6, RPSAP53, KRT17, TUSC3, NHERF2, BRINP3, TRPS1, SUSD3, RIMKLB, SLITRK6, SYT10, TUBA1A, IFITM1, CBFA2T3, ADRA2C, HLTF, ZNF256, MTARC2, VAV3, BASP1, LDOC1, GPR37, LCP1, C1orf115, NCAM2,
CCDC85A, SOX2, KLHL13, CAPN13, KCNF1, TSPYL5, MALRD1, RTN4RL1, EMB, SLAIN1, THBS1, CACNG4, CT83, TPTE, ELOVL4, PCDHB3, FIGN, C8orf88, UBE2QL1, NPDC1, ELOVL2, NME4, KRT13, ZNF287, HSPB8,
RET, EFHD1, CHST10, KCNJ8, TNFRSF18, HS6ST3, CTNND2, KLHL5, BEX3, ZNF618, COL3A1, SPIRE1, PEG10, FADS1, SLC25A24P1, PRLR, DIO3, NALF2, SPESP1, ESR1, TP53I11, SAMD11, KRT83, COL12A1, MMP9,
NINJ1, GREB1, NAP1L2, DLX1, RAMP3, AC009302.2, CPE, GPR27, ELAPOR2, HOXC13, ACKR3, COL18A1, MAP10, SEMA3F, PCDHA11, GAL, PMP22, BMERB1, NRCAM, RAB32, CTC-360G5.8, SIX2, RTL8B, BEX2, GPR143,
PCSK1N, SALL2, LRATD1, CRABP1, FUT9, MATK, ARHGAP36, SULF1, DCDC2, MAGEH1, ATRNL1, PREX1, FAM50B, SLC6A14, SPTSSB, TGFB2, PGR, MUC5AC, PSMD6, GFRA1, HSPA1A, GATA3, DUSP9, SDC2, CTSL,
METRN, ZNF304, KCNK15, HMGN3, OLFM1, SYTL2, IGDCC3, TYRP1, VEGFC, TFF1, LRP3, EPHA7, TNFRSF12A, PRKAR2B, SPART, ZNF229, LYPD1, DSCAM, PCDHA12, NPY1R, EFEMP1, FRMD6, TMEM132A, EML1, FAM20C,
UST, MPDZ, MYEF2, USP51, ZNF134, HMCN1, TMEM121, AC016708.2, BAGE2, MAP9, HTRA1, EEF1A2, SYTL5, ADAMTS19, TRPC1, CD55, TBC1D9, TEAD2, MAGED4B, BCAS3, MOCS1, THBD, LIFR, PRTG, ACTG2,
ABCA3, PRICKLE2, MAFA, FREM2, CACNA1H, CRIP2, FERMT2, TMEM26, SLC7A2, LHX2, BEX4, SCARA3, ASCL1, STC2, EN2, GLI3, SLC22A17, IRX4, SEMA4C, GLUL, ALDH1A3, IRX3, TBX2, ID4, RDX,
SLC2A10, RTL8C, PLCB4, TFPI2, LRP1B, CXCL12, L1CAM, ZNF467, PFN2, ST6GALNAC2, GUCY1A1, KRT81, BRINP2, PCDHB8, RP11-382A20.3, CEP15, SCUBE2, CA2, PPP1R9A, DKK1, RIMS4, VGF, ARHGAP20, EYA2, ENTREP1
